CPC002 VCAP 6H-sc-10-10.0
Homo sapiens, Enrichr library LINCS L1000 Chem Pert

Set type: genes differentially expressed after treatment with a drug or compound
Resource: https://clue.io/

Up-regulated or higher (15):
IARS2, NQO2, RREB1, ITGA2B, CAPRIN1, IFT81, COIL, COL10A1, RPA1, REEP4, LDB3, TICAM1, TBC1D1, SRCAP, USP6NL

Down-regulated or lower (37):
- ACACB (acetyl-CoA carboxylase beta)
- ADSL (adenylosuccinate lyase)
- AGK (acylglycerol kinase)
- ANGEL2 (angel homolog 2)
- ANXA2P1 (annexin A2 pseudogene 1)
- ANXA2P2 (annexin A2 pseudogene 2)
- ARHGAP25 (Rho GTPase activating protein 25)
- ATP2A2 (ATPase sarcoplasmic/endoplasmic reticulum Ca2+ transporting 2)
- ATP2C1 (ATPase secretory pathway Ca2+ transporting 1)
- ATP6V0C (ATPase H+ transporting V0 subunit c)
- ATP6V1E1 (ATPase H+ transporting V1 subunit E1)
- AURKA (aurora kinase A)
- AVEN (apoptosis and caspase activation inhibitor)
- AZI2 (5-azacytidine induced 2)
- BCL7A (BAF chromatin remodeling complex subunit BCL7A)
- C6orf62 (chromosome 6 open reading frame 62)
- CAPG (capping actin protein, gelsolin like)
- CHD3 (chromodomain helicase DNA binding protein 3)
- CLDN14 (claudin 14)
- COL6A1 (collagen type VI alpha 1 chain)
- CPN2 (carboxypeptidase N subunit 2)
- CRYZ (crystallin zeta)
- CXCR3 (C-X-C motif chemokine receptor 3)
- ELAVL1 (ELAV like RNA binding protein 1)
- ENDOU (endonuclease, poly(U) specific)
- FEZ2 (fasciculation and elongation protein zeta 2)
- GAPDH (glyceraldehyde-3-phosphate dehydrogenase)
- GATA4 (GATA binding protein 4)
- HDLBP (high density lipoprotein binding protein)
- HLTF (helicase like transcription factor)
- HSD17B12 (hydroxysteroid 17-beta dehydrogenase 12)
- NFE2L2 (NFE2 like bZIP transcription factor 2)
- NUP93 (nucleoporin 93)
- PIGB (phosphatidylinositol glycan anchor biosynthesis class B)
- SLC37A4 (solute carrier family 37 member 4)
- ZNF821 (zinc finger protein 821)
- ZNF83 (zinc finger protein 83)
